Silenced gene: COX4I1
Species: Homo sapiens
Database: CM4AI KOLF21J CRISPRi Gene Perturbation Atlas, Harmonizome

Up-regulated genes (216):
AANAT, ABCA8, ABRAXAS2, ACP7, ACTA1, ACTG1, ADAM20, AGBL1, ALDOB, ALX4, ANGPTL7, ANKS6, AOC1, APOB, APOBEC3G, ARHGAP9, ARL10, ARSI, ASB5, ASIC4, ATP10B, BATF2, BPIFB1, BSND, BTLA,
C1orf232, CAMK2D, CARF, CBFA2T3, CCDC177, CCN5, CD19, CD27, CDKN2D, CELSR3, CKM, CLEC4C, COL16A1, COPZ2, COX11, CPHXL2, CREBRF, CRIPTO, CTXND1, DBX2, DEFB108B, DENND2B, DKK2, DLGAP5, DMAC1,
DNAJC5G, DRD3, DSPP, DUSP13B, ENTHD1, ETV7, EXOC3L4, EXTL1, FAM135B, FAM3D, FANK1, FAT2, FBXW2, FERMT1, FIBIN, FOLR1, FOXE1, FPR1, FRK, FXYD3, FZD8, GDF3, GDF6, GJA5, GOLGA6L10,
GP1BB, GPR55, GSC, GUCY2F, H3-7, HBA1, HBP1, HCRTR2, HES4, HMGCLL1, HNRNPUL1, HORMAD1, HSPA1L, HSPB7, IL16, IL17D, IL21R, IL5RA, INTS6L, IRAG2, IRF9, IRX1, ISL2, KCNA7, KCNJ2,
KIAA2012, KISS1, LCN1, LIF, LMO7, LMX1B, LRRTM1, LSS, LY6G6D, LYRM9, MAN2B1, MAP1A, MEIOSIN, MEOX1, METTL8, MFGE8, MGAM, MICOS10-NBL1, MISO1, MPIG6B, MROH1, MRPL37, MRPS7, MST1R, MUC20,
MYRFL, NAA11, NDUFA3, NFYA, NME5, NPC1L1, NPC2, NPIPA6, NRSN1, NTRK1, NUTM2A, OPTC, OR10AG1, OR52P1, OR5B2, ORAI2, OXER1, OXGR1, P2RX1, PAGE4, PDK4, PIK3R4, PKD1L1, PLIN1, PON1,
PRB2, PRB3, PRDM12, PRRT1B, PSMC2, PTGDR, PTGDR2, PTH, PTH2, PTK6, PVRIG, RAD51AP1, RAD51AP2, RDH14, RFPL3, RGPD4, RHOXF2, RIC3, RPF1, RRH, S100A14, S100G, SCARA5, SCGN, SEMG1,
SERPINB9, SERTM1, SGO2, SH2D6, SLC22A7, SLC35D3, SLC4A9, SLC5A6, SLC9A2, SNX19, SP140L, SPINT3, SPRR2F, SPTBN5, STK26, SVOP, TANC2, TCAF2, TGM1, TMEM215, TMEM45B, TMEM81, TMPPE, TNFRSF6B, TNNI1,
TNS2, TRADD, TRIM54, TSPAN32, TTLL13, UGP2, USF1, VN1R1, VWF, WDR93, WFDC10B, XDH, ZC3H11D, ZFP28, ZMYND12, ZNF396
